Organism: Homo sapiens
Source: Harmonizome dataset LINCS L1000 CMAP Signatures of Differentially Expressed Genes for Small Molecules
Set type: small molecule perturbation
Association: gene-small molecule associations by differential expression of gene following small molecule perturbation
Measurement: gene expression by L1000 assay

Increased expression (84):
- 1060P11.3
- ABLIM1 (actin binding LIM protein 1)
- ADAM9 (ADAM metallopeptidase domain 9)
- ALOX5 (arachidonate 5-lipoxygenase)
- ALOX5AP (arachidonate 5-lipoxygenase activating protein)
- ARL4C (ARF like GTPase 4C)
- AUTS2 (activator of transcription and developmental regulator AUTS2)
- AZGP1 (alpha-2-glycoprotein 1, zinc-binding)
- BSG (basigin (Ok blood group))
- C5AR1 (complement C5a receptor 1)
- CBLB (Cbl proto-oncogene B)
- CCL4 (C-C motif chemokine ligand 4)
- CD74 (CD74 molecule)
- CLEC5A (C-type lectin domain containing 5A)
- CLEC7A (C-type lectin domain containing 7A)
- COLEC12 (collectin subfamily member 12)
- CTNND1 (catenin delta 1)
- CYTIP (cytohesin 1 interacting protein)
- DKK3 (dickkopf Wnt signaling pathway inhibitor 3)
- DNAJA3 (DnaJ heat shock protein family (Hsp40) member A3)
- DOCK4 (dedicator of cytokinesis 4)
- EMX2 (empty spiracles homeobox 2)
- GJA1 (gap junction protein alpha 1)
- GNA15 (G protein subunit alpha 15)
- GRB7 (growth factor receptor bound protein 7)
- GUCY1A1 (guanylate cyclase 1 soluble subunit alpha 1)
- GUSBP3 (GUSB pseudogene 3)
- HLA-DQA1 (major histocompatibility complex, class II, DQ alpha 1)
- IGL (immunoglobulin lambda locus)
- IL32 (interleukin 32)
- JUP (junction plakoglobin)
- KRT6B (keratin 6B)
- LIMCH1 (LIM and calponin homology domains 1)
- LMO3 (LIM domain only 3)
- LPAR6 (lysophosphatidic acid receptor 6)
- MAFF (MAF bZIP transcription factor F)
- MB (myoglobin)
- MT1M (metallothionein 1M)
- MTA1 (metastasis associated 1)
- NAMPT (nicotinamide phosphoribosyltransferase)
- NDFIP1 (Nedd4 family interacting protein 1)
- NRCAM (neuronal cell adhesion molecule)
- P3H2 (prolyl 3-hydroxylase 2)
- PDE4B (phosphodiesterase 4B)
- PERP (p53 apoptosis effector related to PMP22)
- PIK3CA (phosphatidylinositol-4,5-bisphosphate 3-kinase catalytic subunit alpha)
- PLA2G4A (phospholipase A2 group IVA)
- PMM2 (phosphomannomutase 2)
- PTGS1 (prostaglandin-endoperoxide synthase 1)
- PTN (pleiotrophin)
- PTPRE (protein tyrosine phosphatase receptor type E)
- PTPRK (protein tyrosine phosphatase receptor type K)
- RAB27A (RAB27A, member RAS oncogene family)
- RARRES2 (retinoic acid receptor responder 2)
- RBP1 (retinol binding protein 1)
- RGCC (regulator of cell cycle)
- RNASE1 (ribonuclease A family member 1, pancreatic)
- RTN2 (reticulon 2)
- S100A8 (S100 calcium binding protein A8)
- S100A9 (S100 calcium binding protein A9)
- SAMSN1 (SAM domain, SH3 domain and nuclear localization signals 1)
- SDC1 (syndecan 1)
- SELENOP (selenoprotein P)
- SLC2A5 (solute carrier family 2 member 5)
- SOD2 (superoxide dismutase 2)
- SPON2 (spondin 2)
- SPRY1 (sprouty RTK signaling antagonist 1)
- SPRY4 (sprouty RTK signaling antagonist 4)
- SRD5A1 (steroid 5 alpha-reductase 1)
- STON1 (stonin 1)
- TENT4A (terminal nucleotidyltransferase 4A)
- TFAP2A (transcription factor AP-2 alpha)
- THY1 (Thy-1 cell surface antigen)
- TIMP3 (TIMP metallopeptidase inhibitor 3)
- TMEM158 (transmembrane protein 158)
- TMEM45A (transmembrane protein 45A)
- TNFAIP6 (TNF alpha induced protein 6)
- TNFRSF21 (TNF receptor superfamily member 21)
- TNFSF10 (TNF superfamily member 10)
- TNNT1 (troponin T1, slow skeletal type)
- TRDV3 (T cell receptor delta variable 3)
- VEGFA (vascular endothelial growth factor A)
- YWHAE (tyrosine 3-monooxygenase/tryptophan 5-monooxygenase activation protein epsilon)
- ZFP36L2 (ZFP36 like 2 zinc finger CCCH-type)

Decreased expression (45):
- RPS11 (ribosomal protein S11)
- NR3C1 (nuclear receptor subfamily 3 group C member 1)
- TKTL1 (transketolase like 1)
- MTDH (metadherin)
- COL9A3 (collagen type IX alpha 3 chain)
- GSTM3 (glutathione S-transferase mu 3)
- IL6ST (interleukin 6 cytokine family signal transducer)
- SPTBN1 (spectrin beta, non-erythrocytic 1)
- GNAS (GNAS complex locus)
- CYBA (cytochrome b-245 alpha chain)
- TFF1 (trefoil factor 1)
- FLNA (filamin A)
- ZBTB18 (zinc finger and BTB domain containing 18)
- CPVL (carboxypeptidase vitellogenic like)
- CXCL5 (C-X-C motif chemokine ligand 5)
- F2RL1 (F2R like trypsin receptor 1)
- SERPINE2 (serpin family E member 2)
- SLC46A3 (solute carrier family 46 member 3)
- SRPX (sushi repeat containing protein X-linked)
- NAT1 (N-acetyltransferase 1)
- CYP1B1 (cytochrome P450 family 1 subfamily B member 1)
- MALL (mal, T cell differentiation protein like)
- THBS1 (thrombospondin 1)
- RBM25 (RNA binding motif protein 25)
- AQP1 (aquaporin 1 (Colton blood group))
- KPNB1 (karyopherin subunit beta 1)
- CHPT1 (choline phosphotransferase 1)
- NUP210 (nucleoporin 210)
- ALDH1A1 (aldehyde dehydrogenase 1 family member A1)
- S100A10 (S100 calcium binding protein A10)
- BST2 (bone marrow stromal cell antigen 2)
- SFRP1 (secreted frizzled related protein 1)
- HOXC6 (homeobox C6)
- CORO1C (coronin 1C)
- DCBLD2 (discoidin, CUB and LCCL domain containing 2)
- TGFBR2 (transforming growth factor beta receptor 2)
- SLC27A2 (solute carrier family 27 member 2)
- LAMP1 (lysosome associated membrane protein 1)
- MBP (myelin basic protein)
- CDH2 (cadherin 2)
- CAPN3 (calpain 3)
- ENPP2 (ectonucleotide pyrophosphatase/phosphodiesterase 2)
- STOM (stomatin)
- TSPAN31 (tetraspanin 31)
- LUC7L3 (LUC7 like 3 pre-mRNA splicing factor)

Set: BRD-A20243730_Danazol_HA1E_6.0_h_10.0_um
